Organism: Homo sapiens
Source: Enrichr library LINCS L1000 Chem Pert Consensus Sigs
Set type: genes differentially expressed after treatment with a drug or compound
Resource: https://maayanlab.cloud/sigcom-lincs/#/Download

Up-regulated or higher (249):
CTSC, CD320, PDZD2, CIAPIN1, NRP1, PDZK1, EIF1AY, PLAAT3, HNRNPA2B1, STK10, TRIM14, ATAD2, POLE2, CLC, IGSF3, DLC1, VPS28, SRPX, ELF5, ESF1, MGLL, PRKDC, ABCA8, NBN, ZNF281,
NETO2, SOBP, TIMP1, CDH19, PDLIM2, PDIA3, MAST2, PECR, PPFIBP1, CDCA3, HOXC10, ATP1A1, EDN3, PPARG, PNMA2, RBM26, MUC5B, MAT2A, SLC20A1, ANKRD11, CALB1, NFIB, RAD51AP1, HEY1, CFI,
BRD4, CACYBP, CXCL14, ARHGAP29, KIF23, ELAC2, PKP2, ADGRE5, PTDSS1, PDGFRL, CD36, SYBU, KRT7, COL16A1, FABP4, ASCL1, SLC39A8, FBXO21, NVL, PHLDA1, RRS1, SEMA3G, FSTL1, TSPYL5, SPDL1,
CANT1, ABCA3, DSCC1, IPO13, LGALS3BP, KCTD12, RASSF2, PLK1, PACSIN3, NOP56, AKAP12, DCPH1, CHL1, TNIP1, LY6E, LAP3, SPRY2, PCDH9, ZBED2, SLC25A32, THBS4, FGFR1, RFTN1, RBP1, IARS2,
FNDC3B, DTL, SHCBP1, SACS, LPCAT1, AHR, COTL1, TUBB2B, ECT2, RUVBL1, BICC1, LAMB1, NAA15, WDR3, NNMT, MATN2, HOXC6, PCNA, CCL19, OPN3, TFPI2, ITPRID2, IGFBP5, CRABP1, C7,
GNA15, NOP16, SLIT2, TTF2, BOP1, OBSL1, C2CD5, JMJD6, LMNB1, ADGRG2, BST2, PLXNA1, LPAR1, TFDP1, SFRP1, P3H4, RELN, SGCE, POSTN, FLRT3, NR3C1, CLEC11A, MEST, CALCA, GOLT1B,
CFH, PNN, SERPINE2, DDX3Y, RAP2A, GGH, MRPL13, ANK2, FHOD1, DEGS1, DPYSL2, ERGIC2, TIMM9, CYBA, NRN1, SCGB2A2, PLCB4, PRR7, TRPV2, ELOC, SORL1, CXCL12, MMP9, TNC, INTS13,
ACAA1, MFSD12, CEP170, PCYOX1, POGLUT1, MSLN, TIGAR, MTUS1, KRT8, GGCT, CALML5, NPTX1, PLAT, KPNA2, ADGRL2, SLCO1B3, CCND3, ADCY9, CA12, IGFBP6, IGFBP4, C1R, SLC43A3, LAMP5, RBM34,
GAS1, EDN1, PTHLH, RANBP6, CAPRIN2, ETV1, COL4A3, KLK6, SCGB1D2, RPS4Y1, KDM5D, PTPN13, GRB14, FOXJ3, OXTR, CRYAB, FNBP1, WWTR1, THBS2, HTRA1, LIMA1, LSM5, DNM1L, SQLE, CCNF,
HOPX, CLIC5, LPL, OLFM1, TPBG, GREM1, NR2F2, FSCN1, TFPI, FADS2, CMAS, LRRFIP1, GALNT6, CCL21, EEF1D, LGR4, GPX3, EMILIN1, RECQL, NCALD, S100P, NLRP2, IL1RAP, CD58

Down-regulated or lower (244):
ABLIM1, AIM2, AKR1B10, AKR1C3, ALDH1A1, ALDH1A2, ALDH6A1, ALOX5, AMDHD2, ANXA2, AP3S1, APBB2, APOBEC3A, ARG2, ARL4A, ASNS, ATF3, ATF4, ATP5PD, ATP6V1D, ATP6V1E1, ATP6V1F, ATP6V1G1, BAG2, BBOF1,
BIK, BLVRB, BMP4, BTG2, BUD31, C5AR1, CAPNS1, CASP10, CBS, CBX7, CCL4, CD14, CD55, CD86, CD9, CDKN1A, CHAC1, CHCHD2, CHMP6, CHST15, CKB, CLCN3, CLDN4, CLDN7, CLEC4A,
CLEC5A, CLEC7A, CLGN, CLU, CNN1, COG5, COL11A1, COL18A1, COX6A1, COX7A2L, CPA3, CREM, CSTA, CTSH, CUL4B, CXADR, CXCL10, CYBB, DDIT4, DEFB1, DEPP1, DLG5, DNASE2, DNMBP, DRC9,
DUOX2, DUSP14, DUSP5, DYNC1I1, EIF2AK1, EIF2S2, ELL2, ELOVL5, EMX2, ENTPD1, FAM117A, FAXDC2, FOSL2, FPR1, FTL, FUCA1, GADD45A, GAPDH, GASK1B, GGA1, GHITM, GIMAP4, GJA1, GLRX5, GLUD1,
GLUD2, GMPR, GPATCH8, GRIA2, GSAP, GSTO1, HDGFL3, HEBP1, HEPH, HLA-B, HLA-DMB, HLA-DRA, HLA-DRB1, HLA-F, HMGCL, HMOX1, HNMT, HPSE, HSPA8, ICA1, ID1, ID3, IFITM3, IFT27, IRF6,
JCHAIN, JUNB, KCNN3, KIF5C, KRT5, LCN2, LDLRAD4, LEF1, LGR5, LOX, LTA4H, LTF, LY96, MAFB, METTL5, MEX3D, MICB, MMP11, MOCOS, MOSPD1, MPP1, MRPL40, MRPS16, MS4A6A, MSMB,
MT1E, MXI1, NAMPT, NCOA4, NEU1, NKX3-1, NMU, NOP53, NPC2, NPY, NQO1, NUPR1, OSER1, P4HTM, PBXIP1, PCK2, PCP4, PDP1, PEA15, PELI2, PERP, PFN2, PGAM1, PGD, PHGDH,
PIP5K1B, PIR, PLAU, PLBD1, POLR1D, POLR2I, POLR2J, PPL, PPP1R3C, PRUNE2, PSAP, PSAT1, PSMB4, RANBP1, REEP5, REG1A, REG3A, RELB, RGCC, RGS4, RHOB, RNASE1, RPL35A, RTP4, RUBCNL,
RXRA, S100A2, S100A7, S100A9, SAT1, SERPINB9, SERPINI1, SFN, SLC25A14, SLC25A5, SLC7A11, SMCO4, SNAP25, SNAP29, SOD1, SORD, SPOCK1, SRC, SSX1, STC1, STC2, SYT1, TCL1A, TDO2, TGIF1,
TIAM1, TJP2, TLR4, TMPRSS2, TNFSF10, TPST2, TRAPPC2L, TSKU, TST, TTR, TUFT1, TXNIP, UBL3, UCHL1, UFD1, VAMP7, VSNL1, YPEL5, ZFP36

Gene set: Aspirin
